# CPC013 VCAP 24H-BRD-K03176945-10.0

Organism: Homo sapiens
Source: Enrichr library LINCS L1000 Chem Pert
Set type: genes differentially expressed after treatment with a drug or compound
Resource: https://clue.io/

Up-regulated or higher (64):
AAGAB ABHD2 ACTL8 ADGRB1 ADGRB3 ADRA1A AKAP13 AKT1 AKT3 ALDH6A1 ALDOB AP3S2 ARHGAP25 ARPC2 ART3 ASB4 ASMT ATP6V0C ATXN7L1 AZI2 BABAM2 BAHD1 BLNK BLOC1S1 BNIP3L
BTC C9 CCN2 CDKN2D CEP97 CETN3 CIB2 CREBBP CREBZF CYB5B CYP1A1 DLGAP1 DNAH3 DUSP7 ESS2 EVA1B FN3K GABRA4 GAR1 GNAQ GYPA GYS1 HCG4B HESX1 HNRNPH2
IKBKB IL16 JMJD6 KYAT3 MAN2B1 MISP NT5DC2 PLS1 RBM48 SCP2 SQOR TP53 UTP25 VIPAS39

Down-regulated or lower (91):
ACLY, ADIPOR2, ADRA2A, ALOX5AP, ARL2BP, ATF1, BCAR3, BNIP3, CASP1, COL4A3, COPZ1, CTAG2, CTSS, DCAF11, DLEC1, DTNA, DTX2, GJB3, HAVCR1, HSPG2, HTR5A, HYOU1, IBTK, ID3, ID4,
IER3IP1, IFNA14, IFNA16, IFNGR1, IGFALS, IL11RA, IL12A, IL22RA1, IMPDH1, INPP5D, ITGA8, ITIH4, ITPR1, KAT8, KDM4A, KLHL20, KLK13, KRT16, LIN7A, LMO4, LPCAT4, MYO10, NFKBIE, NOX1, NOX4,
NPAS2, NPEPL1, NPHS1, NPM1, NR2E3, NRF1, NSUN6, P2RY14, PATJ, PGAM1, PKLR, PPFIBP2, PPIA, PPP2R5D, PPP4C, PRAMEF11, PRAMEF12, PRDM5, PRKCI, REEP4, RPA1, RREB1, TAF1D, TAF4, TAF6,
TAFAZZIN, TAX1BP1, TBC1D1, TDP2, TGM2, TIMP3, TM4SF1, TPSB2, VEGFA, YRDC, ZBTB35, ZCCHC24, ZNF132, ZNF83, ZWILCH, ZWINT
